TCEAL3
Homo sapiens, Harmonizome dataset LINCS L1000 CMAP CRISPR Knockout Consensus Signatures

transcription elongation factor A (SII)-like 3. This gene encodes a member of the transcription elongation factor A (SII)-like (TCEAL) gene family. Members of this family contain TFA domains and may function as nuclear phosphoproteins that modulate transcription in a promoter context-dependent manner. Multiple family members are located on the X chromosome. Alternative splicing results in multiple transcript variants encoding a single isoform. [provided by RefSeq, Jul 2008] (NCBI Entrez Gene Database, 85012)

Link: https://ncbi.nlm.nih.gov/gene/85012
Set type: gene perturbation
Association: gene-gene associations by differential expression of gene A following perturbation of gene B
Measurement: gene expression by L1000 assay

Increased expression (250):
GAPDH, GNAS, LCN2, TFPI2, KYNU, XIC, IFI27, PDZK1IP1, HSPA1A, ATF3, SAT1, CXCL8, TNFSF10, KRT7, RNF167, CSGALNACT1, PCDH9, TGFBR2, QPCT, HSPH1, AREG, CASP10, DNAJC6, IFI44L, PFKP,
IRS2, CYP24A1, CHAC1, MX1, LAMC2, KCNJ16, KLHL24, H2AC6, DEFB1, DNAJC12, GLOD4, HSPA6, APOD, NEAT1, IFIT1, PLBD1, IER5, IFI6, ASS1, ZNF281, NIBAN1, PICALM, RELB, EGR1, PLK2,
ZC3H12A, KLK5, DDIT3, DNAJB1, TUBB2A, CXCL10, TRIB2, PLAU, GADD45A, CDA, HSPA8, ANXA3, CRYAB, TM4SF1, KLK10, FEZ1, CXCL5, TNIK, CDKN1A, TGFA, GRN, SLC6A14, ZBED2, CX3CL1, FOSB,
CXCL1, IFI44, RRAGD, JUNB, SARS1, MT1G, ITGA3, HTRA1, NCAM1, KRT14, NT5E, CCL20, IRF1, ANXA1, ATF4, PXDC1, OAS2, CITED2, CD74, IVNS1ABP, ISG15, ATF7IP, PKD1P1, DUSP5, GABARAPL1,
SCG5, CD38, ABCG2, FN1, P4HA2, PPP1R15A, KDM5A, VCL, UBE2L6, ELL2, CXCL11, POLR2D, SOX4, LAMB3, OAT, EIF5B, DYNLL1, HMBOX1, CTSA, VAMP8, ZSWIM8, TNFSF4, PSEN1, DKK3, MLXIP,
INPP4B, VPS37B, H2BC5, JUP, CCND2, BAG3, RELA, PLIN2, HERC6, ADAMTS5, BAZ2B, FHIT, BIK, SVIL, TPD52L1, AKR1B10, VGLL4, RND1, CTH, SST, LPIN1, KIF13B, ARPP19, H2BC12, CXCL3,
SOD2, MAP1LC3B, ATP6V1E1, MMP7, SCN3A, IGLL1, NEU1, IL1RN, MBNL2, HIP1R, PRNP, KPNA4, ZNF91, INAVA, SC5D, HLA-A, POLDIP2, PDLIM4, IRF9, MVP, SERPINB2, S100A12, RNF103, AKAP12, KRT6A,
MARCHF6, OSBPL10, RIPK2, ST8SIA1, HBD, RGS20, DNAJA3, MAL, TMBIM1, CTSD, TNFAIP3, CLDN1, TGM2, RPS26, FOSL2, ADAMTS1, HACD1, COL9A2, ACP3, IRF4, RORA, MYH9, ASNS, KLK11, PPIF,
MAGEA4, BRD4, C21orf91, APOL1, EPAS1, STAT1, NAV2, DCBLD2, LAPTM4B, PRAME, SMURF1, CHST11, TM4SF4, TAP1, IL1RAP, MYO5A, SERPINA3, IL6ST, STK32B, MMP8, SETD5, RAD23B, AIM2, POU2AF1, PILRB,
ITCH, WNT5B, DDX21, S100A11, FLRT3, AZGP1, RNF144A, TMEM59, CHGB, NPIPA1, RPS27L, S100A9, GRB7, SLC38A2, EIF3D, PDGFC, CEACAM8, TNFRSF21, MRPS16, CTSS, IFITM1, PKP1, PTP4A1, YPEL5, FAM117A

Decreased expression (250):
USP7, TFF3, AKR7A2, KDM5D, RPS4Y1, OLFM1, EIF1AY, POLE2, PTK2, IMPA2, LSM5, CYB5A, KIF20A, SDC2, FASN, HMGB3, TMEM14A, CXCL14, SUB1, CLU, NETO2, CEBPA, TOB1, THY1, CACNA2D2,
SEPTIN10, CGA, ID1, ADIRF, SKP2, SLC39A6, OIP5, DCK, RUVBL1, COQ8A, NAE1, ESR1, MAP7, PODXL, DDHD2, MAP2K6, SPC25, TMT1A, LYZ, HNRNPA3, DLGAP5, TYROBP, MAD2L1, NNMT, RPA3,
ANP32E, ACSL5, BIRC5, SERPINF1, NREP, DCXR, RLIG1, PIR, MB, TMSB15A, TPPP3, HOPX, TNNT1, PDGFRL, UBE2S, CASP2, PTP4A2, CRYZ, HILPDA, NXT2, SSBP2, MDFIC, RAMP3, SIVA1, CDKN1B,
NEIL3, FZD10, GINS2, PSMD10, PHTF2, DHFR, CYP4B1, TMPO, CFD, PBK, TMEM168, HSDL2, PLK1, COXFA4L2, NR2F2, PIMREG, ITGB3BP, COMMD8, DDX3Y, RMI1, NR2F1, ARHGEF10, PRC1, GREM1, ANXA6,
AIMP1, ID2, TAGLN, PCOLCE, CETN2, ANOS1, GGCT, RAB20, GAL, SNX7, RAD51AP1, HSD11B1, ABCD3, FGFR3, VPS72, SPCS3, PDLIM3, EGLN3, TOP2A, SNRNP25, TRIP13, HOXC6, SDF2L1, LIMCH1, EXPH5,
HMGB2, MECOM, MTRR, CTSH, UBE2N, SEPHS1, LGR5, RAPSN, MRPL12, PIGN, METRN, LMNB1, GSTA4, MFAP2, RUFY3, CALML4, LPCAT1, TMEM176A, RAPGEF5, PCSK6, RBBP8, CBX1, CENPX, SDC1, CUTC,
RGS5, CHEK2, CEP55, COX16, SFTPC, PMCH, TNNI2, LYPLA1, SELENBP1, TK1, TTN, CDCA4, LAMP5, CR2, PARPBP, ELN, CETN3, SDHAF3, SKP1, SLC39A8, NEK2, STOML2, PPA2, CFH, INSIG1,
VBP1, SFTPD, YEATS4, RTN1, MRPS30, E2F8, DACH1, LGALS13, PRKDC, TMEM204, SEPTIN7, C1orf174, C4BPA, DACT1, NSMCE4A, PTPN13, TDP1, ELOVL6, HYOU1, TPGS2, FOXF1, EMP2, PDIA4, SPON1, CCNA2,
CCNB2, PPP1R3C, CD99, ASF1A, HADHA, NUCKS1, BMPR1A, SLC47A1, ACYP1, KIF23, FASTKD3, AKR7A3, CRLF1, PRPS2, FZD2, DCPH1, SEC24D, KCNE4, HSD17B4, FRZB, NUP107, VRK1, ACTA1, NUDT21, STAU2,
DEK, ICMT, PRPS1, SLC6A8, CD302, RARRES2, TSEN34, FTO, TBC1D9, SNRPA, TNNC1, UNG, SHCBP1, TMX1, LY86, GLUL, DSCC1, WDHD1, DPYSL2, SRD5A1, CCL19, SNRPF, AMD1, TBC1D30, PTK7
